# ERBB2 knockdown 96h HEPG2

Organism: Homo sapiens
Source: Enrichr library L1000 Kinase and GPCR Perturbations
Set type: genes differentially expressed after knockdown, knockout, mutation or overexpression of the named gene
Resource: https://clue.io/

Up-regulated or higher (300):
SPTBN5 PDE4C ACKR2 CDKL2 PKNOX1 EML2 KLHL35 TECPR2 STMN4 LRTM1 TNKS DTNB PRY LPAL2 CCDC87 OSGIN2 MTNR1A SPIN2A TRPC2 PSG1 TPT1 TET3 GNG13 SZT2 ST3GAL4
CFAP74 LOC730227 HTR1A CELF1 KCNJ9 NAV3 QTMAN ESRRB PRAMEF12 TUBA8 RIMS1 SAMD4B RNF185 CBFA2T2 SUGP1 CABP5 CRY2 DIAPH2-AS1 CDK5R1 RPS6 PTGER1 ZNF460 RPL35A PRR34 FGF21
ZNF839 EFR3B SLC30A3 ALX4 HDAC11 TBR1 RPL7A PPY2P CNTN2 SMAD5-AS1 DCAF4 C6 SETDB1 FBL CEP164 PLA2G6 ADAM20 LOC647070 NAALADL1 PTEN GPR52 MAP4K1 ACSM1 NINJ1 NYX
KIR3DX1 ANKMY1 DOT1L GFRA2 NCR2 CCKAR CNR2 ALG12 DNAH2 TTC9 PCDHGA8 PSG11 ASMTL-AS1 FBXO41 EPPIN RPS23 ZC3H7B SHCBP1L ZNF263 BFSP2 GABRR2 EPB41L5 OR7C1 ZFR2 RGS11
GCKR HDAC6 AKAP3 PIDD1 P2RX2 LYZL6 CFL1 OVOL1 OBSCN ACRV1 ZCWPW1 PRKCG ZP2 ZNF154 ETFB CDK3 RBM6 PAX7 CCDC177 FOXE3 CTNNA3 PTPN21 IFNA7 ZNF287 BCL2L10
KIF25 SLC17A7 SNX29 TFDP3 FAM182B MPST KIAA1614 LENEP CDK13 TTLL5 ZNF224 PCDHA5 BCO1 GATA4 DISC1 PRKAR2A MST1L MADD LOC157562 GRK4 SEMA4F MRPS12 P4HB RPL32 KCNAB3
CYLC1 KCNJ14 TRPC3 USP22 INSL6 FLT3 PFKFB2 OR1F1 CNNM2 RNF32 ADRB3 DLK2 DTX2P1-UPK3BP1-PMS2P11 TSGA10 FETUB AVPR1A AGRP CREB3 PRUNE1 CRHR2 CRYBB1 MAST1 ZNF672 MTUS2 SYT12
KCND1 RPS3A S1PR2 PLCB2 HCG4B PRPS1L1 CLN8 MAP1A IQSEC3 SH3GL3 SH3BP4 RALGPS1 PKDREJ DLX4 GAPDHS CHRNA6 TSC1 ITSN2 INE1 ROS1 HSF2 GRM4 BMP3 KCNJ6 FOXD2
PRPH2 STAT5A SLC19A1 KLHL18 BAIAP3 CLDN17 SYNE2 NEUROD2 PAK5 MAP2 CHAT MTO1 MAML3 PHF24 ADGRE3 CXCR1 GRIN2C CBX8 HECW1 ZBTB22 POLD1 GFOD1 NFATC1 TBC1D2B RXYLT1
PRDM10 IL36R MX2 SNHG32 ZNF205-AS1 FBXL18 FRS3 ATP1A2 GSN-AS1 CCDC30 NMT2 ZHX3 KMT2D RASGRF1 CAPN10 TMPRSS15 APOE SPIDR LOC100130331 TSSK1B FGF16 EDRF1 OR7E19P C22orf31 MT4
FNDC11 H4C7 RAB33B KCNK7 OTUD7B ART1 ZZEF1 OGG1 ZBTB20 CRYBB3 NFRKB TAF9 SIRT3 MAL H3-4 HLA-DRB6 BTRC KLHL12 BMP10 HLA-DOB PCNX2 CD209 NPTXR RPL18 TOX
XPNPEP3 CACNA1H RPS29 RAB26 UCN RHBDL1 RBMXL2 LGI2 SCTR SDHAF1 SUPT7L PTGS2 RGS7 TSSK2 SLC38A3 PRDM5 GJC2 TMEM143 DLG2 AKT2 GPR75 TMEM8B ASIC2 TACR3 SLC1A6

Down-regulated or lower (300):
OCLM, MCCC1, MMP16, ATXN7L1, RO60, JAK3, GNL3LP1, IQCC, CBARP, PRKAA2, SMC5, NEUROG3, COX8A, ZNF3, NOX1, SSX3, DUSP6, NPHP1, MDM2, INPP1, RPN1, SLC1A5, DCTN2, TSKS, HOXD9,
BBC3, ZMYM6, GPATCH2L, KARS1, PREX2, GLRX, MAP1LC3B, ASIC4, AGAP2, OR2H2, QPCTL, VARS1, ZC3H15, EXOC6B, ZNF235, PSMB5, VCX2, TMCO1, DPH2, PSMD2, CYP20A1, FXN, PTPRS, MIIP, SCLY,
SCN2B, FGF3, ELAVL3, NCLN, SAMD4A, NCBP1, SORBS1, NDUFB4, IGSF9B, GLP1R, BRCC3, H2BC11, CACNA1C, CENPB, TOP3A, MTSS2, SIGLEC8, PSME4, SCAF11, SF3B1, DCTPP1, TONSL, ZSCAN2, GP5, LAS1L,
RPS6KA4, IGH, FASLG, TBCD, DEFB126, PDLIM7, PPP2R5A, JAG1, ZNF37BP, FGF23, RANBP1, CCDC85B, NECTIN1, RARB, SIX5, SHC3, SH3BGRL3, GSK3A, TM2D1, CENPO, KIF25-AS1, TBX4, PRRG2, H2BC15, RRP8,
PCDHA2, CNDP2, RGS12, COPG1, FAM131A, YARS2, SLITRK2, TMC7, RTCA, DUS4L, EIF3J, OGFR, ACOT9, CNPY4, GPS1, ZSCAN12, KPLCE, HUNK, DYNC1I2, ZNF197, NAGLU, ATF7, TMEM238L, FCAR, DCAKD,
F2RL3, IGF2-AS, KCTD9, GCFC2, AOC4P, NUP160, PDX1, OPA1, BECN1, STEEP1, LSM12, SNRNP40, PTPRJ, POLR1F, KRT8, POU3F4, KSR1, GIPR, XRCC1, FAM66D, ZNF324B, NTN3, RNF31, ATP6V0A2, CRYGD,
BCKDK, ZNF280A, MTR, RTEL1, MRM1, CTSD, B4GALT2, NUP93, ATP6V1D, ATP1B4, SPATA6L, ATXN2L, FLJ13224, FAT1, ZNF358, UBE2A, BCL2, CSNK1G1, HSD17B10, S100A13, LOC100130741, C2CD5, KATNB1, NIN, PIN1P1,
GYS1, GABARAPL3, OGFOD3, NOP56, PNPLA2, H4C6, GRIP2, BUB1, LTB4R2, RNF128, LINC02249, DCAF16, AP4S1, NSL1, RAB2A, PML, APEX1, MYL10, ZFX, SCRN3, FN1, ARHGAP11A, TXLNA, MECR, UTP20,
THRAP3, ANKH, GLE1, PA2G4, PSMC2, COG7, BMP8B, ITGB5, HTR6, OR1G1, WDR46, N4BP2L1, CRYGC, KRT3, BORCS6, TPR, INHBA, SCN1B, KIF1C, PLEKHA5, EXOSC2, CLTB, NDUFAF5, CNGB3, MYOG,
TMEM209, COPB2, C13ORF41, RGS6, LOC282997, TMSB4Y, GRB10, LLPH, DSTNP2, RCE1, FLT3LG, CDKN2A-AS1, ZNF668, COPZ1, PLOD3, HERC3, KNL1, TRAP1, RFNG, CCDC82, AP4E1, GP1BB, BOP1, ARSB, LRRC75B,
LAP3, ZXDB, PDCL, C11orf71, LEPROT, SMARCD1, PCYT1B, RIN1, ATG9A, RPGR, MRPS11, TMEM121, CHRNG, HRH3, PDZD7, RTCB, ANKEF1, UCP3, GART, ZNF614, MATN4, CARD9, FOXC2, PSMA6, DRD3,
TRIM27, ERO1A, KRT19P2, DCAF17, KCTD17, CORO7, AMOT, SNTA1, XRCC6, PIK3CG, MLH1, PURG, KCNIP2, RPUSD2, ABCC10, PPARD, CCN2, MRPS18A, B4GALT3, LOC100294145, PXN, PDE4A, MYH14, H4C13, ZNF771
